# CRCGN010_HEPG2_24H:P02

Organism: Homo sapiens
Source: Harmonizome dataset Carcinogenome Chemical Perturbation Carcinogenicity Signatures
Set type: small molecule perturbation
Association: gene-small molecule perturbation associations by differential expression of gene following small molecule perturbation
Measurement: gene expression by L1000 assay

oxymetholone 20.2 um perturbation at 24 h in HEPG2 (Carcinogenome)

Increased expression (142):
TXNRD1, ABHD4, RPP38, STK10, KEAP1, ABCB6, SUV39H1, RPS6KA1, BZW2, MSRA, PLCB3, MYC, CLPX, LOC122526780, WDR7, CSK, SRC, MCOLN1, CBR1, CPSF4, UGDH, BPHL, UBE3C, PLS1, MEST,
CTSL, TRAP1, HMOX1, TIMM22, FOSL1, AMDHD2, CCNA1, ALAS1, PCBD1, BAD, PNKP, MICAL3, RHOA, PPIC, GCLC, NNT, LOC124907782, DUSP14, CD40, NT5DC2, GPATCH8, MAPKAPK2, DRAP1, CASC3, TRAPPC3,
BNIP3, GSAP, PRKCD, CLCN3, HMG20B, BIRC2, BLCAP, VGLL4, GCLM, ANKRD10, SQSTM1, FIS1, GSTA4, CASK, TEX10, PPARG, CASP2, SFTPB, ABL1, COG2, SPAG7, GPC1, SLC25A4, TMEM147, TRIM16,
PTDSS2, PHKA1, SACM1L, CYP11A1, SGCB, STXBP1, GFOD1, MLLT11, NISCH, RFNG, RBM38, DENND2B, MORC3, SCARB1, CYP24A1, CSTF3, IKBKE, INPP1, NLRP2B, NKX2-5, PLA2G15, NUP205, KAT5, MAP3K4, ALDH3A1,
CHERP, TEAD1, ELAVL1, NUP133, SLC75A1, MLEC, B4GALT3, ARFIP2, UBE2L6, FXR2, AP3D1, TMEM131, PPP1R15A, SHB, ZKSCAN2, GZMH, KLHL22, VPS45, STXBP2, KIR3DL2, ABCC10, ENAH, RALGDS, PACSIN3, PPP2R5E,
KDM7A, TMCC2, TASOR2, SLC12A9, CMTR1, DNTTIP2, HLA-DMA, CRTAM, EMP3, TSPAN9, SLC5A6, USP6, IL36R, NKG7, EPN2, TNIP3, TMEM80

Decreased expression (103):
MRPS2, ZNF586, CNDP2, TCTN1, TM9SF2, ZW10, NGRN, VAT1, RPN1, IARS2, EBNA1BP2, OXA1L, MYL9, HSD17B11, CDKN1B, FDFT1, CRYZ, CDC20, FBXL12, LSM6, PTPRK, HAT1, CCNB2, THAP11, USP22,
ITFG1, SCAND1, HYOU1, MTFR1, DDIT4, PRCP, NUP93, GLOD4, KIFBP, ISOC1, PPP2R3C, LDHD, PSME1, GOLT1B, TBPL1, FAIM, DECR1, SNX11, G3BP1, CAB39, RAB21, ELAC2, ENOPH1, CEBPD, XPNPEP1,
EAPP, TM9SF3, CDPF1, HERPUD1, TARBP1, SF3A3, PKIG, MAT2A, HMGA2, NR2F6, HIF1A, GDF15, AGL, NRIP1, PSMG1, MRPL18, TOMM34, SOAT2, ACTA2, ENY2, MTHFD2, DENND10, DDB2, HSPA1A, ZDHHC6,
GRID1, PTPN1, ZFAND1, ZMIZ1, ECHDC1, TMEM39B, TPM1, PPP1R26, GNAS, TLR4, MTRR, ARMCX5-GPRASP2, PPP6C, EBAG9, HSPA5, SUPV3L1, ANXA7, SMNDC1, SLC35F2, HMGCR, RXYLT1, CARMIL1, AGMAT, HACD3, ERVMER34-1,
RBKS, ECH1, ASCC1
